Genes Up-Regulated In Expression In Striatum Of R6/2 HD Mice GSE62210
Mus musculus, Enrichr library HDSigDB Mouse 2021

Study: GSE62210
Set type: gene signatures collected for Huntington's disease research
Resource: https://www.hdinhd.org/

Genes (66):
Nsun7, Rab2b, Smc2, Ggh, Chuk, Npr2, Mir543, Polr2a, Vim, Mir568, Arl5a, Pcdh20, Mir369, Zbtb20, Ifit3, Enpp6, Ifit1bl1, Abca1, Cks2, Eya1, Mybl1, Mir410, H2ac4, Adamts6, Rbbp8,
Mapda, Cspp1, Cep192, Etfbkmt, Adgrl2, Ankrd45, Pde4d, Atad2b, Thap2, Guf1, Htr2c, Arid5b, Nfya, Sfmbt2, Rnpep, Sox11, Rtp4, Tra2a, Lrrn3, Gpr149, Gulp1, Caprin2, Rbm11, Tet2, Tmc3,
Csmd3, Ece2, Cntn6, Stat1, Greb1l, Lgals3bp, Anln, Tsen15, Taf4b, Tcerg1, Ifitm2, Pcdhb18, Rnf213, B2m, Ly96, Pmm2
